# NFE2L2 MUT MOUSE GSE35160 CREEDSID GENE 624 UP

Organism: Mus musculus (genes given as human orthologs)
Source: ChEA3 benchmark signatures
Content: genes that go up after a single transcription factor is knocked out, knocked down or overexpressed (GEO study)

Genes (264):
POSTN, RPL23, H19, SWI5, ELOVL3, KRTAP1-5, COX4I1, PCBP1, ATP1B4, MLANA, ITIH5, LRATD1, KRT34, PENK, LYG2, YBX3, C1QBP, DBI, HMGB1, KRT15, RPS15, LGALS7, KRT79, ADIPOQ, TNXB,
RBMXL1, FBP1, KRT73, TIMP3, RPS11, PRNP, SLC7A1, RPL22L1, IGF2, SET, KRTAP10-4, S100A14, RPS4XP3, RPL26, KRTAP4-16, CRYM, RPL36A, RPL34, DNAJA1, KRTAP9-1, KRTAP9-3, MYL1, FXYD3, CDKN1A, ID4,
STT3B, IRF6, FUS, RNF145, TNNC2, CRCT1, SLC39A8, MYL11, COP1, CTSE, SLC39A10, LGALS1, KRTAP22-2, FLRT3, LBR, MKI67, ITPRID2, CPM, RPL4, KRTAP4-7, H3-3A, KRTAP4-4, CLIC4, FSTL1, TMSB10,
KRTAP2-4, CKB, UQCRB, KRT75, KRTAP19-5, KRT31, KRTAP4-1, IRS1, PSMD8, TNNT3, HOPX, BASP1, ANXA1, MAGOH, CALML3, NFIB, EIF3A, CCNL1, RAPGEF2, TMA7, PADI3, TCHHL1, ACTN4, LPL, IVL,
BGN, G3BP2, SNRPD2, STMN1, EPCAM, KRT77, BNC1, KRT33B, PSORS1C2, XIST, RPL18, MARCKS, PCNP, GRHL1, CTPS1, PCNA, S100A3, PANK3, ELOVL6, HMGB3, S100A6, COL1A2, AGPAT5, SLC30A1, KRTAP19-4,
SRSF5, TCEAL9, SHH, EID1, SUMO1, PDCD4, ATP5F1D, CNFN, KRTAP7-1, ATP1A1, FAU, UQCRC2, KRT25, TMSB4X, ANAPC5, PEBP1, RPL24, APOE, KRTAP5-2, ACAA2, KRTAP19-1, DCT, KRT6B, COL3A1, LAP3,
ATP5F1B, NEDD4, PDAP1, CCT6A, MACROH2A1, PBRM1, SPRR1A, ACE2, PSAPL1, RPL7A, H2BC4, ACTB, KRTAP17-1, RPS10, NPM1, TCEAL7, RPL18A, COL1A1, YBX1, H2BC13, KRTAP13-1, ELOVL5, KRT71, SPARC, COX6B1,
ZC3H11A, DCN, KRTAP4-2, ANP32E, SERBP1, KRTAP16-1, H2AX, DSC3, H1-0, IFFO2, PABPC1, KRTAP8-1, DDX3X, YWHAE, PMEL, DEK, RNF149, EGR1, PTGDS, EIF4A1, EIF3C, KRTAP6-1, TUBA1A, TAB2, CCND2,
KRT72, KRTAP6-2, TUBA1B, LRRC15, KRT35, DAG1, HMGCS1, SMC4, KRTAP3-3, KRTAP4-6, KRTAP19-3, TAF13, HNRNPF, CLDN4, KRT85, BEX1, RPL32, KRTAP3-1, FKBP9, KRT33A, RPL28, RPS25, CALM2, MLF2, DYNLL2,
CCND1, KRT26, MYL6, VSIG8, NDUFC1, KRT12, COL6A3, EIF3E, ACSL1, OXCT1, ARG1, CSDE1, KRTAP21-1, PTP4A2, CLU, KRT28, KRTAP11-1, RASL11B, CALHM4, KRT27, LCE1F, KRT32, MALAT1, HNRNPU, PRR9,
ACAT2, RANBP1, NACA, CLCA2, NREP, PLIN2, EIF2S2, RPS8, CAV1, PTMA, SYTL2, DAPL1, EIF3D, LUM
